GSE128730 0 V 1 NERATINIB HUMAN
Homo sapiens, Enrichr library RummaGEO DrugPerturbations 2025

Study: GSE128730
Set type: genes differentially expressed after treatment with a drug or compound
Resource: https://rummageo.com/

Up-regulated or higher (657):
DFFA, SERPING1, IFITM2, ECI2, AJAP1, MYPN, MYEOV, GMNN, DRAM1, ZNF251, DUSP3, GRAMD1B, PLCB2, DENND5A, PGBD1, ESAM, BUB1, ABRAXAS2, CSNK2A2, GREM1, CRK, AMFR, ARL6IP1, CEP55, RBM7,
FGFR4, DTNBP1, SMURF2, UBE2J1, TASOR2, CLDN11, ADAMTS2, PITPNA, EEF1E1, C6orf62, TMPRSS4, FGF5, HOXC6, MAD2L1, DST, SLC25A37, NRK, COCH, ADAMTSL4, GNL3, R3HDM1, PHF3, CORO1C, ZNF283, STAU2,
WDFY4, ZNF454, SDCCAG8, NDUFV2, MRPS5, NIP7, SLC17A5, SEC22C, C8orf33, ABR, PLEKHA2, RPL7, ADGRE1, ENTPD1, GPR176, AMOTL2, VCL, DLC1, CNKSR3, CSRP1, HEG1, ADAMTSL1, TASOR, ETV4, GALNT17,
DPH5, RAB3B, HAND2, SARNP, PTMS, AFF3, WBP4, NFATC3, RTCA, YARS1, LAYN, SRGN, SAMD4A, RASA3, UQCRB, N4BP2, QNG1, DYNC1LI2, HEATR3, PROCR, PRKDC, PAICS, ABHD14B, PABPC1, ABCC9,
LARP1B, TNS1, PIK3CB, ASNS, PAFAH1B1, HOXC8, TTC7B, CNBP, IMPDH2, VPS53, MTFR1, MMS19, DENND2A, TYMS, GPC6, ABAT, ACTR1B, THAP1, KATNB1, HCFC1R1, STAG3, FNTA, PYCR1, BARHL2, CDK1,
IL12RB2, TRIO, SNX15, ZNF431, RFTN1, MCU, ADAM9, RPSA, NT5E, ANPEP, RMI2, PWP1, JMJD1C, ATP5MC2, SYNGR3, GNAI3, NRSN2, NOTCH2, COMMD5, SNX7, ADGRA2, PRDM4, UBL3, FAHD2A, RFC3,
DDAH1, ZSCAN12, MAP4, DRAM2, EMC2, REXO2, SEPTIN3, HCN4, SSH1, ZZEF1, FBH1, DPH3, TMEM185B, CD40, PSAT1, FKBPL, HSPA4L, DDX19A, CDC42BPA, VAMP2, SHMT2, GOT2, CDH2, ERC1, CWC15,
SETD2, ZBTB35, ZNF257, STXBP1, DKK3, SMAP1, IKBIP, SLC35F2, EPB41L5, CDC14A, APBB1IP, UCHL1, MYADM, SLC6A4, MCAM, PRAME, TRIM37, FGFR1, GPR27, TATDN1, MSRB3, S1PR1, INTS6, GDF6, PAPSS2,
HSPA13, ZNF37A, PXMP4, CRY1, KAT6A, STX2, CHRNB1, PARVG, SARS1, BNIP3, RAP1GAP2, SLC35A1, MATN2, SCARB2, ZNF699, EBF4, CLIP3, LPAR3, BTG3, C19orf12, PLAC8, TMEM176B, OR2W3, ASH2L, SUGT1,
CEP164, GOLT1A, RAB11FIP1, KLHL14, MYEF2, PFDN1, ABL2, TIMP1, ERVMER34-1, MYBL1, SHC1, AFG3L2, TXNRD1, CHPT1, UPF3A, MTDH, IMMT, ARHGEF10, GLOD4, MLEC, TCP11, DSPP, THSD1, ACADM, IQSEC3,
ZCCHC24, HMGN5, MBIP, DNMBP, KBTBD11, ZNF667, MDGA2, MEIS3, MRAS, PLCB4, MED13L, DENND5B, MX2, KPNA3, ARHGEF28, CKAP2, FEZ2, SLC9B2, SNX14, TYW3, MCFD2, ZFP37, EMP3, NNMT, PAK1IP1,
GDI2, CUL5, SACS, CAMKK1, DNAJC6, TMEM200B, LETM2, SLITRK5, VIRMA, UAP1, F7, ZC3H7A, TMEM126B, FHIT, FAHD2B, LOC102724560, PHACTR4, TTL, ETS1, PPP2CB, KCNQ5, PTPN11, PSMD6, LACTB, IGFBPL1,
ZC3HC1, PDPR, IKBKB, DPYSL4, SLFN11, LZTS3, H1-0, RGS14, CHAC1, PRPF8, EIF3E, ZMYND11, GDPD5, APBB2, UFSP2, OXSR1, BLTP3A, PIANP, HS6ST3, CCDC80, SLC7A6, GPAT4, BAZ2A, ZFP82, COASY,
SLAIN1, NRIP3, ABCB1, CBL, CDK2, SH2B3, NEXN, AKT3, MLH1, SAR1A, ITGAE, ITM2C, BDNF, ROBO3, HOOK3, RPL14, GGH, ARIH2, CDC7, CYTH3, HERPUD1, OGFOD1, ZNF706, HAPSTR1, INSYN2B,
JAK1, NEK1, BOK, UBXN8, AHCTF1, ACSL4, ANKRD27, PTPRM, SHANK1, HSF4, UQCC2, TWSG1, TRIM55, RAB6B, NUP153, DNAAF9, TRIM44, NR4A1, ARRB2, GAB2, EGLN1, PDCD6IP, GOLGA7, B4GALNT1, BEX2,
RIPK1, SIM1, ALDH9A1, KCNK13, NCAPH, ARL13B, MAP1LC3B, SNX29, PRKAR2A, MRE11, CFAP251, VKORC1, RGS10, CCDC90B, FAT4, CEP192, SCN4A, TFPI2, PM20D2, CREB3L2, MAP1B, DEPDC1, ICAM1, SEPTIN10, HOXC10,
TBX18, LARGE2, WNK1, TMEM14C, GSTM3, PRDM13, CLIP1, ZEB2, SF3B3, FAM216A, NRIP1, GLYATL2, MAPT, ITGA5, STARD13, DCAF12L2, CKS2, PTPRN2, PTK2, TTF2, CLMP, NES, ZNF607, NAP1L3, PDPN,
AP1G1, SMARCA1, DBNDD1, TMEM200A, ESD, VDAC3, DNAJC5G, CTNS, CHORDC1, GBE1, MRPS9, RASSF2, TXNDC5, TSHZ3, MUC1, RPL15, EEIG2, PRR13, TP53BP2, IL18, ALDH5A1, TGFBR3, KIF13A, DCAF12L1, FYCO1,
NSD3, GSPT1, ARHGAP31, LRCH1, NOP56, LRIF1, TACC1, KLF6, AZIN2, GRSF1, LRRFIP2, RHOA, FBXO17, AARS1, FAM168A, SOX1, CRIM1, URI1, MTHFD1, DUSP22, PCDHB5, ANO4, CLU, PXDC1, ZNF7,
KIF5B, CKAP2L, ATF4, KIAA1191, PRKCA, TSPYL5, RNF157, ADAMTS1, RPL5, MAK16, MTHFD2, ECSCR, SLC16A1, RNF19A, POLH, ZC3H13, MFAP5, RRAGD, MRPL30, SLC39A14, DDX10, UQCC1, AK1, TUB, SMC1B,
OGFRL1, SLC4A4, RAB5B, PRDX3, HSD17B14, ANAPC1, CEP170, SAMD3, ANKRD13A, MRPS16, CSPP1, ECPAS, IPO5, ENPP4, CNTNAP1, NCBP3, SNRPN, ANXA6, SYNCRIP, MAPRE2, NUTF2, ULBP1, TRIML2, SLC7A6OS, ALAS1,
SPDL1, SLC2A3, ZHX3, IL36R, SLC6A17, ASXL1, PNMA8A, CEPT1, SPARC, MLF1, CARS1, SACM1L, SPINK5, SHCBP1, SNAP91, JRK, PABPC5, DMRT3, ITGA7, SYTL3, MGLL, ZNF239, MAP4K4, GTPBP4, GABRA5,
ERLIN2, RANBP9, TBC1D4, MICU1, PXMP2, SNAPC1, NBPF6, TAC4, INA, WIPF1, MOK, SPRTN, FUT4, CHRAC1, FOLR2, MTO1, NT5C2, SEC31A, DUSP12, LYRM2, HERC4, USP53, FBLN7, CNTROB, EFNB3,
ZNF677, NKAPD1, IL7R, CDV3, DCAF6, PSG9, ANK2, TAF2, MT1E, CIP2A, ZNF521, UBE2G1, PAX8, CASP8AP2, WDR47, SHISA9, LHPP, RBM5, AP3M2, TTC28, SGTB, CRTAP, EPHX2, CD68, SEC24C,
PRSS33, ZFP90, CMTM3, WDR77, TOMM6, DBNDD2, SULT4A1, MARS1, OTOP2, ANKLE1, LARP4B, DHDDS, RPS6KL1, SLC25A23, WDR44, SEH1L, GPX3, LLGL1, SEC14L1, PLK4, SOAT1, ZNF621, RSL1D1, WDR26, PIEZO2,
ANKFY1, USP25, SPEM1, FMN2, PDXDC1, ACBD7, PPY, PPIF, MEIOC, BMP2K, ZNF75A, GGT7, ECM1, FNBP1, CAMK2G, KCNAB2, CALCOCO2, POLR2B, VCAN, ZHX1, MYRF, SLC29A1, RBP7, DMKN, FERMT2,
NCR3LG1, PICALM, FHL2, IST1, BRD7, UBR5, PPP3CC

Down-regulated or lower (759):
A4GALT ABHD17C ABLIM1 ABTB2 ACACA ACKR3 ACVR1B ADAM10 ADAM15 ADAMTS9 ADAR ADAT1 ADGRA3 ADGRG1 ADH1C AFAP1L2 AGR2 AIF1L AIG1 AKAP1 AKAP9 ALDH1A3 AMER1 AMIGO2 ANGEL1
ANK1 ANK3 ANKEF1 ANKS6 AOPEP AP1S1 APLP2 APOBEC3B APOL6 AQP3 ARAP3 AREL1 ARF5 ARHGAP24 ARHGAP29 ARHGAP42 ARHGDIB ARHGEF19 ARHGEF35 ARHGEF37 ARHGEF4 ARHGEF40 ARID1A ARID5B ARL4C
ARNT2 ARPC1A ARPC2 ARPC4-TTLL3 ARRDC3 ARSJ ASAP2 ASS1 ATP8B1 ATXN7L3B B2M B3GNT3 B3GNT5 B4GALT1 BACE2 BACH2 BAG5 BAIAP2L1 BAZ2B BCL2L11 BCL7A BCR BDH2 BDKRB2 BEND5
BHLHE41 BLCAP BLTP2 BMF BMP4 BPTF BRCA1 BRD1 BRD10 BRD3 BRK1 C1QTNF1 C1QTNF6 C1R C3 C6orf132 CABLES1 CACHD1 CACNA2D3 CACNG7 CADM4 CAMK2N1 CAPN1 CARD11 CARD6
CASC3 CASK CASP1 CCDC71L CCDC88C CCDC97 CCL13 CCM2 CCNYL1 CD274 CD276 CD46 CD55 CD82 CD9 CDC42BPG CDC50B CDH13 CDH15 CDK14 CDKAL1 CDPF1 CENPF CERK CFI
CHST15 CKMT1A CLCA4 CLDN1 CLDN7 CMIP CMTM7 CNN2 CNTNAP2 CNTNAP3 COL12A1 COL16A1 COL22A1 COL4A5 COL4A6 COQ4 CORIN CORO1A CORO2A COX6B1 CPA4 CRABP2 CRISPLD2 CRMP1 CRYBG1
CRYBG2 CSRNP2 CSRP2 CTPS2 CTSD CTSH CTSS CXCL1 CXCL16 CXCL8 CXXC5 CYP2S1 DACT2 DCAF12 DCAF7 DCBLD1 DDI2 DDX23 DDX24 DDX52 DDX56 DENND4C DGLUCY DHRS3 DHX34
DIAPH1 DIP2B DLG1 DLL1 DLX2 DMRTA2 DNAJA4 DNMT3A DOCK10 DOT1L DPEP2 DPYSL3 DSC3 DTX3L DTX4 DUSP10 DYNLL2 E2F3 EDARADD EFEMP1 EFNB2 EFS EGFR EHMT1 EIF4EBP2
ELAPOR2 ELL2 EMC3 ENAH ENC1 EPAS1 EPCAM EPHA1 EPHB4 EPN3 EPS8 ERAP1 ERAP2 ERG28 ESRP1 ETS2 EVA1A F11R F2R FADS2 FAM3C FANCD2 FANCG FANCI FAT1
FBLIM1 FBLN1 FBXO32 FBXO44 FDFT1 FGD6 FGFBP1 FHDC1 FIGNL1 FLAD1 FMN1 FMNL2 FMNL3 FOXA2 FOXO3 FRAS1 FRMPD4 FST FURIN FUT1 FUT8 FZD9 FZR1 GALNT5 GALNT6
GATA3 GBP1 GDA GIT1 GJB3 GJB6 GLE1 GLIS3 GLYAT GOLGA2 GPAT2 GPR153 GPR161 GRB10 GRB7 GRK2 GSDMC GTF2I GTF3C2 GTF3C5 H3-3B HADH HAUS1 HEBP2 HIC2
HILPDA HIVEP2 HMCN1 HMGA2 HNRNPH1 HOXA9 HOXB3 HOXD11 HRNR HS6ST1 HTR7 HTRA1 HUNK ICOSLG IDH2 IFI16 IFI44 IGBP1 IGF1R IGF2BP3 IGFBP4 IKZF2 IL1A IL1B IL4R
IMPDH1 INAVA INPP1 INTS15 IPO9 IRAK2 IRF1 IRS1 ITGA2 ITGA3 ITPR2 IVL IVNS1ABP JAG1 JAGN1 JCAD KARS1 KCNJ15 KCNN4 KCNS3 KCTD12 KCTD3 KDM1A KDM2A KDM5B
KDM6A KIAA1217 KIAA1549 KIAA1549L KIAA1671 KITLG KL KLC3 KLF5 KLF7 KLHL13 KLK6 KLK8 KLK9 KMT2E KRT14 KRT6A KYNU LAMB1 LAMB3 LDAH LDLRAP1 LFNG LGALS9 LHFPL3
LIF LIMD2 LMBR1 LOC102724023 LOC102724428 LONP1 LOXL4 LPAR1 LRATD1 LRATD2 LRIF1 LRIG3 LRP12 LRRC1 LRRC8A LSM8 LTBP1 LTBP3 LUZP1 LYPD3 LYPD6 LYPLA2 MAB21L1 MACC1 MACROH2A1
MADD MAF MAP3K1 MAP3K4 MAP3K5 MAP7 MAPK13 MARCHF9 MARCKSL1 MARK2 MARVELD3 MAST4 MCC MDFI MDK MEIS2 MEX3A MFAP2 MGA MGST1 MIMS2 MISP MKRN2 MLH3 MLLT6
MMAB MMACHC MMP13 MN1 MOV10 MPG MPP3 MRI1 MRPS17 MST1R MSX2 MTMR14 MYO10 MYO18A MYO1B MYO5C NAGK NCBP1 NCOA7 NECTIN1 NEDD4L NELFCD NETO1 NF1 NFE2L3
NFKBIA NGEF NHSL1 NHSL3 NIBAN1 NID1 NIT2 NLE1 NLGN4X NMI NOL6 NOTCH3 NPC2 NREP NRP2 NT5DC2 NTN4 NUFIP2 NUP188 NUP210 NXN OAS3 ODF2 OGG1 OLFML2A
ONECUT2 OPN3 ORAI2 P3H2 PABIR2 PALLD PARP12 PARP14 PBX1 PCDH1 PCDHGC3 PCLO PCSK5 PDE8A PDZD2 PEDS1 PER2 PERP PGAP2 PGLYRP4 PHC2 PHLDA1 PHLDA3 PHLDB2 PIGO
PIGS PIGT PIK3C2B PIK3R3 PIKFYVE PIR PKP1 PKP2 PLAU PLEK2 PLEKHG4B PLEKHG5 PLEKHG6 PLPP6 PLSCR1 PLXDC2 PML PMPCB POLR2J PON3 POU2AF2 PPARG PPL PPP2R2B PRCC
PRDX2 PRG2 PRICKLE1 PROC PROM2 PRPF38B PRPS2 PRRC2C PRRG4 PRRT3 PRSS8 PSMC2 PSME4 PTGES PTGFRN PTK2B PTN PTPN13 PTPN14 PTPN3 PTPRG PTPRK PTPRU PUS7 PYGO2
RAB31 RAB34 RALGAPA2 RALGDS RAP2B RAPGEF5 RARG RASGRF1 RBM28 RBM47 RBP1 RBPMS RCC2 RFX7 RGMA RGPD1 RIPK4 RNASE3 RNASEH2A RNF152 RNF19B RNPEP RPL23 RPL28 RPL32
RPL9 RPUSD3 RSL24D1 RTF1 RTKN RXRA S100A10 S100A11 SAA2-SAA4 SACK1B SAMD9 SBK1 SCAMP5 SCARA3 SCNN1A SCPEP1 SCRN2 SDK1 SDR42E1 SEC13 SEMA3A SEMA3C SEMA4B SEMA5A SERPINA1
SERPINA3 SERPINB13 SERPINB8 SERPINE2 SFT2D2 SFXN1 SH3RF2 SH3TC1 SH3YL1 SHROOM2 SIPA1L1 SIPA1L2 SLC12A2 SLC12A7 SLC16A2 SLC2A1 SLC37A1 SLC52A3 SLC8B1 SLC9A7 SLCO2A1 SLCO3A1 SLFN5 SLPI SLTM
SMAD3 SMG7 SMIM29 SMOC2 SMOX SMURF1 SMYD2 SND1 SNX18 SOD2 SORBS2 SORCS2 SORL1 SOX13 SOX4 SOX7 SOX9 SPAG5 SPATA13 SPG11 SPINT1 SPINT2 SPOCK1 SPOUT1 SPRR1B
SPRR2D SPTBN2 SREBF2 SRP14 SSH3 ST3GAL1 STAP2 STAT3 STAT5B STAT6 STK38L STMN3 STON2 STX17 SUPT6H SUSD6 SVIL SYNGAP1 SYNJ2 SYNPO SYPL1 SYT12 TAB3 TACSTD2 TADA3
TATDN2 TBC1D2 TBC1D3I TBC1D8 TBCD TBL1X TBX3 TCF7L1 TEAD2 TENM4 TET3 TFCP2 TFIP11 TFPI THAP5 THSD4 THUMPD3 TICRR TINAGL1 TLE3 TM4SF1 TMCC1 TMCC3 TMEM158 TMEM164
TMEM248 TMEM98 TMPRSS2 TMSB4X TMSB4Y TNFAIP2 TNFAIP3 TNFRSF21 TNIK TNIP1 TNNC1 TNS3 TOMM70 TOR3A TP53 TP53I11 TP73 TPGS2 TRAF3IP2 TRAF4 TRAT1 TRIB1 TRIB2 TRIM16 TRIM29
TRRAP TRUB2 TSEN2 TSKU TSPAN13 TSPAN6 TSPYL4 TTC39C TTYH3 TUBA4A TUBB TYW2 UBAP1 UBQLN2 UBXN10 UGT1A1 UHRF2 UNC13D UNC5B UPP1 URGCP USF1 UTP25 VAMP8 VANGL2
VASH2 VAV2 VDR VEGFC VGLL4 VHL VPS72 WFDC2 WIPF2 WNT5A WNT7B WWC3 ZBED3 ZBTB11 ZC3H12A ZCCHC2 ZDHHC12 ZDHHC13 ZDHHC20 ZFAND5 ZFP36L2 ZNF207 ZNF3 ZNF343 ZNF395
ZNF436 ZNF462 ZNF532 ZNF608 ZNF618 ZNF649 ZNF69 ZNF704 ZSWIM4
